# Transcription Factors Encoding Genes Enriched In Neurons PMID25186741

Organism: Mus musculus
Source: Enrichr library HDSigDB Mouse 2021
Set type: gene signatures collected for Huntington's disease research
Resource: https://www.hdinhd.org/

Genes (9):
- Bcl11a (BCL11 transcription factor A)
- Dlx1 (distal-less homeobox 1)
- Dlx2 (distal-less homeobox 2)
- Dlx5 (distal-less homeobox 5)
- Ebf3 (early B cell factor 3)
- Lhx5 (LIM homeobox protein 5)
- Lhx6 (LIM homeobox protein 6)
- Nhlh2 (nescient helix loop helix 2)
- Tbr1 (T-box brain transcription factor 1)

Study: PMID:25186741
